Gene list: A549 UNC0631 10UM 24H
Species: Homo sapiens
Database: Enrichr library Sciplex Drug Perturbation Signatures 2025
Set type: genes differentially expressed after treatment with a drug or compound
Resource: https://jaspar.elixir.no/

Up-regulated or higher (500):
EIF3A, CACNA2D1, CYP20A1, YWHAZ, NMT1, PABPC1, ODF2L, HSD17B14, PERP, PSMB7, CSNK1D, RTN4, EPN1, PPIB, SPINT2, RAPH1, PPM1G, EIF5B, OSBP2, ROCK1, ATP1B1, RPL18A, SNRPA, SPPL3, PTMS,
TSC22D2, AREL1, RNF213, NRG1, JMJD1C, ERLIN2, AFF4, DNASE2, EIF4G1, PSMA5, TM7SF3, CXXC1, TACC2, TNFSF15, TM4SF20, ZFAND5, CLDN2, YWHAB, TMBIM6, PKM, JUP, PRMT7, TM4SF18, SEZ6L2, PRPSAP1,
NDRG1, IRAK1, FADS2, NDUFA1, MAML3, FTH1, OSBPL8, UBC, TOP3A, IMMT, WDFY3, CLTB, ATG14, TLN1, PIK3CB, MLF2, PRRC2C, EEIG2, AKR1C3, RPL30, NOVA1, RNGTT, DENR, PPM1L, ZBTB7A,
CALD1, CASK, SYT1, DHCR7, LINGO2, GPRC5A, EFCAB14, AKR1B10, AGO2, RPS23, CKAP4, RPS16, PUM1, SLC6A6, MYL6, GALNT11, STAT3, RRBP1, LOC112694756, IDI1, PFN1, SPPL2A, NQO1, PCDHB16, ARL8B,
H2AZ2, KIF16B, ERO1A, NRIP1, PTGS2, FAM135A, DDX1, JUND, RPL37A, LHFPL2, ATRAID, HSD17B12, DSTN, BICDL1, SFTPA2, MLEC, PKD1L2, SLC38A1, S100A6, DYNC1H1, MBNL1, CNTN1, FAM13B, EPB41L1, SCD,
P3H4, RAD51B, CDC50A, ARHGAP5, KHDRBS1, RANBP2, NFIB, COMMD1, MAP4, UBL4A, PPIA, SLC25A26, OCIAD1, UBE2E1, SUGP2, KIAA0319L, FTL, CNNM1, CLSTN1, POLA2, TGFB1, BSG, MPZ, IQGAP1, CEACAM1,
SYAP1, TRIM28, HUWE1, UGDH, SRPRB, RNF217, MTDH, MYO1D, NAPEPLD, CST3, ARB2A, SAMD12, RNF24, FAT1, EREG, GOLGA4, SAPCD2, CENPB, NAMPT, MPG, S100A4, FCGBP, H2AC6, ITGB1, SEPTIN7,
RHOA, ITM2B, REXO2, KRT8, GALNT15, CPPED1, CSPP1, SSR2, ZZZ3, TOP2B, CD99L2, STRN, PRCC, KATNBL1, UBB, TMEM120B, PHF20L1, LDHB, CMTM8, DFFA, FAM168B, TNKS2, FOXN2, DNAJC9, NDUFS1,
ENO1, GCNT3, ASXL2, PHACTR4, NFE2L1, HEXA, SEC63, TMSB10, BPTF, ARHGAP21, LRP8, TTBK2, RPS6, RPN2, LAPTM4B, AMIGO2, VAV3, GBE1, PEPD, EIF3H, GCNT2, PRKD1, UBR4, CD44, CCDC6,
EIF3J, CDR2, SETBP1, TGOLN2, SLC2A6, BRI3BP, SEC62, MVD, ZDHHC5, SET, GLS2, GAPDH, ATP11C, PRKD2, ACTN4, ITGB5, SLC35B4, COX6A1, CA12, THSD7A, PBRM1, FOXRED2, FXYD2, IRS2, CHGB,
TOMM7, IGFBP4, MAP1B, RPS20, PRDX3, FAM114A1, TMEM41A, ESCO1, SLC25A5, ABL2, ATP7A, PTGES3, CUTC, ATAD2, CSNK1G1, DIP2B, ZNF106, VSIG10, FIGN, MAP2K7, TXNRD1, SQLE, DHFR, ATP6V0A1, ABCC2,
ALDH3A1, MAST2, EEF2, NAP1L4, TEAD1, UBE2H, AHNAK2, DTNB, GCLM, TBXAS1, ACADVL, TMEM117, SQSTM1, TSEN2, CCDC57, SLC1A5, TSC22D1, TKT, ZFP36L2, DUSP5, SECISBP2L, HEATR1, LRP10, DHCR24, ANKRD11,
BRIP1, GRINA, MCM4, HADHA, CHRNA5, TUFM, ACSL3, SLC38A7, CHKA, RAB10, PAQR5, BOD1L1, MAVS, MYADM, CD63, HIF1A, CENPP, LARP1, GPD2, CD164, JMJD8, FDPS, EMC10, TFRC, EPB41,
AKR1C1, PSME4, SDC1, SUPT6H, PSMD14, SMARCA1, RPS24, C5, PPP1R8, RPL18, HYAL2, CTSL, LRRK2, FHIT, CPNE4, SCAI, MUSK, OSGIN2, DLG1, GDF15, FAM13A, DST, KDM2B, MBTPS1, EMC3,
TM4SF1, NUCKS1, LURAP1L, GRAMD1B, TAPBP, VPS53, SYNE2, ORAI2, CGGBP1, PPCDC, EXOG, CALR, ZBTB38, ZFP36L1, RDH10, NPC2, PRXL2A, G6PC3, REST, CLPTM1, PLCE1, ATP6V0D1, RUVBL2, RPS2, PDIA6,
FBXL5, PRKAR2A, OSGIN1, MAP7, CLTA, AKAP1, POFUT4, PCM1, CLTC, RPL36A, KIF5B, EXOC4, RALY, ACTR2, ULK4, TMEM43, SLC61A1, RTN3, SSR4, HMOX1, GOLGA2, GOLM1, CHD9, CTSD, KPNA1,
KIAA1191, ARHGAP11B, MARK2, ST3GAL3, WWOX, HDAC4, RTN4RL2, GPX2, BRCA1, SCGB1D1, CLCN7, ARSD, P4HB, DICER1, PHB1, ACSS2, STIP1, ICMT, CYB5B, AVPI1, BAG1, CD109, GCFC2, TGIF1, N4BP2,
UBE2M, HMGCS1, NHSL1, CAMK2N1, BAZ1B, TUSC3, MDN1, PAPSS2, PTDSS2, SLC7A5, HSPH1, MRPS34, MZT2B, SGO2, MYO5A, SPG21, COPA, SCARB1, GPR39, UNC93B1, ALCAM, NOL10, MTUS1, PANK2, ERC2,
DHRS3, RBFOX2, SERBP1, DCLK2, DOCK10, VDAC2, AKR1B1, PPP6R2, ST7L, MCMBP, PDSS2, HSPA5, CALM1, CNIH1, ZNF507, CCNI, DDRGK1, DIS3L, KRIT1, ZNF592, ADIPOR2, PHGDH, COA7, ATIC, FBXW8,
KANK1, VCP, SMG1, GJD3, CHORDC1, MAFG, DDX56, LGALS3BP, EPHX1, RPL27A, BLVRB, GALNT14, EEF1D, BTBD7, SACK1H, FGFR1, SERPINE2, TXN2, PXMP2, LTBP1, ABCC1, CRTAP, CLU, MLLT10, OPN3

Down-regulated or lower (499):
AATF, ABCC3, ABCC4, ABR, ABTB2, ABTB3, ACACA, ACTG1, ADAM17, AGAP1, AGR2, AGTPBP1, AHNAK, AK1, AKAP13, AKR1C2, ALDH1A1, ALDH2, ANAPC5, ANK3, ANKIB1, ANKRD28, ANKS3, ANP32B, ANXA13,
AOPEP, AP1S3, APBB2, APP, ARFGEF1, ARHGAP26, ARHGEF28, ARHGEF3, ARID4B, ASAP2, ASPH, ATE1, ATG7, ATOSA, ATP11A, ATXN1, ATXN3, AUTS2, AXL, B3GAT3, B4GALT1, BCAS1, BCAS3, BICC1, BIRC6,
BLTP2, BLTP3B, BMPR1B, BTBD9, C2CD5, CACNA1D, CACUL1, CALU, CAMK1D, CARNMT1, CCDC138, CCDC91, CCND3, CCNY, CCSER2, CCT4, CDC123, CDC27, CDCA2, CDK13, CDK19, CDK6, CDYL, CELF1, CELSR1,
CEP112, CHD1, CHPT1, CLASP2, CLASRP, CLMN, CNNM2, CNOT1, CNOT10, CNST, CNTNAP3B, COG4, COG5, COL4A5, CPLX2, CRIM1, CRK, CRTC3, CSDE1, CSNK2A2, CTBP2, CTNNA1, CUL3, CUX1, CYP24A1,
CYRIB, DCAF10, DCAF6, DCAF7, DCTN4, DDX46, DDX55, DENND1A, DENND4A, DIS3L2, DLG5, DNAJC22, DNASE1, DNM1, DOCK1, DUSP16, EDARADD, EDN1, EFNA5, EHBP1, EIF2AK3, EIF4B, ELMO1, EML4, ENAH,
EPS8, ERC1, EVA1C, EXT1, FAM107B, FAM168A, FAM193B, FBXL17, FBXL20, FBXO11, FBXO17, FBXW11, FCHO2, FGD4, FGF13, FILIP1, FLNA, FNBP4, FOXA2, FOXK1, FOXK2, FOXP1, FXR1, GALNT10, GATAD2B,
GCLC, GIT2, GLIS3, GMDS, GNAQ, GOLM2, GOLPH3, GOLPH3L, GPATCH8, GRAMD1A, GRIN2D, GSE1, GSK3B, GSR, GTF3C2, HDAC8, HECTD4, HIBADH, HIBCH, HNRNPC, HNRNPU, HNRNPUL1, HPCAL1, HSP90B1, HSPA9,
HSPD1, IGF1R, IGF2BP3, IGFBP3, IGSF1, ILKAP, INO80D, INPP4B, INPP5K, INTS10, INTS9, IPO11, ITCH, ITFG1, ITGA3, ITPA, ITSN2, KANSL1, KAT6B, KCMF1, KDM2A, KDM6A, KIF13A, KIF13B, KIF18B,
KIF2A, KRCC1, KRT18, KRT81, LAMA5, LAMB1, LAMC1, LARGE1, LARP1B, LASP1, LGR4, LIMCH1, LMO7, LMTK2, LONP1, LONRF2, LPGAT1, LRCH3, LRP6, LUC7L, LUC7L3, MACF1, MACO1, MAN2C1, MAP3K14,
MAP3K20, MAP3K21, MAP4K4, MBD5, MED13L, MEIS3, METAP2, METTL15, MKLN1, MON2, MORF4L1, MORF4L2, MPHOSPH9, MPRIP, MRTFA, MTCH2, MTHFD1L, MTRFR, MUC5AC, MUC5B, MYLK, MYO10, MYO19, MYO1E, MYOF,
NAA15, NBEA, NCEH1, NCOA1, NCOA3, NCOR1, NCOR2, NEDD4, NEMF, NFAT5, NFIA, NIBAN2, NIPBL, NPAS2, NPLOC4, NPRL3, NRCAM, NRP1, NSD1, NT5C3A, NTRK3, NUDC, NUMB, NUP98, ODF2,
OFD1, OPHN1, PACSIN2, PAPOLA, PAPPA, PARD3, PARD3B, PARG, PARN, PATJ, PAWR, PCDH9, PCED1B, PCNX2, PDE10A, PDE1C, PDE3A, PDE4B, PDE4D, PDE7A, PDS5A, PEX14, PHC3, PHF21A, PHLPP1,
PIKFYVE, PIP5K1A, PITPNC1, PKP4, PLCB1, PLCB4, PLCH1, PLOD2, PLXNB2, PNPT1, POGZ, POTEF, POU2F1, PPFIA1, PPP1R12B, PPP1R13L, PPP2R5E, PPP3CA, PPP4R1, PPP4R3B, PRICKLE2, PRKCA, PRPF3, PRPF8, PRR12,
PRRC2B, PSD3, PTGR1, PTPN12, PTPRJ, PTPRM, PUM2, QRICH1, R3HDM1, R3HDM2, RAB11FIP3, RAB6A, RABEPK, RABGAP1, RACK1, RAI14, RAP1B, RAP1GAP2, RARRES1, RASA2, RASAL2, RBM33, RBM39, RBM47, RBM6,
RBMS1, RC3H1, RCC1, RCOR1, RFX2, RFX7, RHOT1, RHPN2, RIN2, RNF216, RNPS1, ROBO1, RORA, RPAP2, RPL13A, RPL23A, RPL3, RPL35, RPL8, RPLP0, RPS5, RTCB, RTTN, SBF2, SCAF8,
SCFD1, SEMA3C, SENP6, SEPTIN6, SETD2, SFMBT2, SFPQ, SHANK2, SKA2, SKI, SKIL, SKP1, SLC12A2, SLC22A3, SLC23A1, SLC25A43, SLC45A4, SLC4A7, SMAD2, SMAD3, SMAD6, SMC5, SMG6, SMURF1, SMURF2,
SNAP25, SOCS4, SP3, SPATA17, SPATS2, SPG11, SPRED2, SRGAP1, SRSF4, STK32B, STOX2, STX1A, SUCLG2, SUPT5H, SVIL, TAB2, TAF15, TAMM41, TAOK1, TAOK3, TARBP1, TBC1D5, TBC1D8, TBL1XR1, TCF12,
TCF7L2, TCOF1, TCP11L1, TENM3, TESC, TET2, TFDP2, TFPI2, TGFB2, TGFBR2, THEM4, THSD4, TIMP2, TJP1, TLK2, TM2D1, TMCC1, TMEM65, TMEM87A, TMOD3, TNFAIP8, TNRC6B, TNS3, TOP2A, TPR,
TRA2A, TRIO, TRIP11, TRPC4AP, TTC7A, TUBA1B, TUBA1C, TUT4, UBA2, UBE2E2, UBE2G1, UBE2K, UBE2R2, UBE3A, UEVLD, UGP2, UIMC1, USP3, USP34, USP4, USP53, USP6NL, VCAN, VPS13B, VPS54,
VRK2, VTA1, VTI1A, WDR44, WRN, WWC1, WWC2, XIAP, YEATS2, YLPM1, YTHDC1, YWHAE, YWHAQ, ZBTB20, ZFHX3, ZFX, ZMAT4, ZNF146, ZNF331, ZNF407, ZNF609, ZNF638, ZNRF3, ZSWIM6
